Organism: Homo sapiens
Source: Harmonizome dataset GEO Signatures of Differentially Expressed Genes for Kinase Perturbations
Set type: kinase perturbation
Association: gene-kinase associations by differential expression of gene following perturbation of kinase
Measurement: gene expression by microarray

Increased expression (300):
NAT10 NUP62 PRMT5 TBPL1 GATA1 MRPL36 NRIP3 CHAC2 EARS2 GTSE1 HK1 UBE2K TFIP11 TIMM17A PMPCA PLEKHB2 PSME3 ID1 WDR12 MYBBP1A LTAP1 TIMM44 CTSC RMDN3 COA6
MAIP1 TTLL12 RAN KCNK5 TOMM70 AATF TUFM HAX1 DKC1 EBNA1BP2 LATS1 IPO4 USP14 COA7 NUDC SZRD1 MCM10 KPNB1 CDC73 IL17RB SEC61A1 ABCC5 IPO13 PHB2 RCL1
TAF9 CSTF2 ATP5F1B HSPA9 PSMB4 LAS1L DDX47 XPO6 LSM12 GHITM SAR1B DLG5 AIRIM TUBGCP4 RBM28 FAM241A ALB ZNF576 ANK1 CEBPZ SHLD2 JPT2 POLR3H SMG8 TIPIN
CLSPN PLIN2 SPCS3 SGTA C6orf120 RP9P PES1 DNAJA3 COPS8 NOP10 CUL2 NOC4L BMS1 CLPP NOL7 HARS1 STIP1 MAPKAPK3 CCDC59 CCT6A SLX9 NDFIP2 CCT2 NOL9 GNL2
NDUFAF5 RFC3 RAB10 PTP4A1 PUS1 BLZF1 IFRD2 TMEM41A CCDC43 BCCIP PTBP1 ZBTB2 CCT4 PSMB1 ELOF1 BCAR1 PRPF31 BGLT3 ZCCHC10 MTF1 MGAT4B POP1 CERS2 EMG1 MRPS10
CTBP2 LRRC77P HSD17B10 POLR2H DHX15 POLR1C TIMM9 CISD1 ABCE1 STUB1 KLHL21 IL18R1 C1QBP ASNSD1 SSX2IP SMNDC1 KLHL2 KIFC3 CBX4 BZW1 MRPS35 PRELID3B PGAM5 AIMP2 LOC100289061
TRIM28 CISD2 BRIX1 GLRX3 NOB1 PTGES3 UBQLN1 NRAS CELF1 LIN7C R3HCC1 LINC00621 MAOA JCAD RARS1 EMC2 HPDL SLC52A2 UPF1 ITGB1BP1 MRPL58 AGFG1 MRPS30 DR1 TOMM40L
TMEM208 MLX UBE3A THAP4 EOLA2 RPF2 SENP3 LOC643549 ME2 SRPRB HES6 UBAP2L TUBA1C PRELID1 MRPS22 PFDN2 DPH3 PSMD8 TMEM259 SEC23B BYSL DCUN1D5 KPNA4 WDR74 LBR
GFI1B SDF4 BOLA3 LOC401324 MTG2 CTTN FERRY3 ZFYVE27 TRAF4 BTG3 DDX52 FAM174B DNAJA2 DIMT1 PDCD2 MTERF1 PNLIPRP2 EIF4G1 VMA12 SLC25A12 FGFR1 TWNK ATAD3A LYRM1 CCDC86
NPM1 VASP FBXO28 EIF5 TFRC PPARD BET1L PDE12 PSMC6 MTRF1L TTPAL MIMS1 BCL2L1 SDHAF3 CCNE2 ADRM1 RORA NEDD4L FAM168B PPP1R14B ZNF622 ALAS1 MTHFD2 COQ3 PSMC3IP
ZNF317 MRPL14 POLR3F DDX20 NUS1 LOC100131053 LYAR TULP3 RRS1 UCK2 KLHL18 PLAU TNFSF13 PRPF4 MOB3C CDC27 GALNT1 LOC100420758 CAMTA1 CHCHD10 KANSL2 ST3GAL2 PTP4A2 TOMM40 TRMT61A
NFKBIB NABP1 UBA5 TRIP13 ING5 LAPTM5 FXR2 KLC2 HACD3 FTSJ3 FABP1 TMBIM1 ARL8B NDUFAB1 BCS1L EIF3J TSPAN14 G3BP2 DSTN TUBB4B SLCO1C1 KDELR2 TM9SF1 GAFA2 RILP

Decreased expression (300):
KLHDC1, ROR1-AS1, CALCOCO2, DTX3, SAMHD1, RPN2, RPS25, ARHGAP17, P2RX2, ABI1, SH2D3C, BACC1, TNS3, TPT1, DDOST, EEF1A1, SLC9A6, RHOQ, STAG1, DEF6, PGLS, KLHL22, RPS3A, ELF4, HYI,
TRIO, UQCRB, MAGT1, COPG2, GIT2, HLA-F-AS1, USF2, LINC01208, RB1, SCP2, SIMC1, SOX4, PINK1, CFL1, NOXO1, EIF4B, CRBN, RALBP1, IGFBP7, ITM2A, CPSF3, TMEM219, PAIP2, RAB27A, MEF2D,
ZNF398, P2RY6, SLC41A3, ARNT, EVI2B, RPL26, C1orf21, AHRR, COMMD6, SECTM1, PJA1, ZNF747, PMS2P1, PLEKHM2, EPM2A, GIMAP6, ABHD17B, RPL7A, ZNF182, FKBP5, MAP2K6, RPS17, PARP11, CLTA, SPSB3,
SPEF2, GNPAT, MYOZ3, ITPKB, AIF1, HADHB, RGS12, RBPMS, RPL10L, FKBP8, ATP5MC2, SNX3, MICAL1, MACROH2A1, SNF8, TBC1D10C, TRAPPC11, MITD1, CCDC61, AKR1A1, FRS3, RFXAP, FIG4, LOC91548, DENND6A,
SIPA1, TLCD4, DPYSL2, TRIM8, SNHG32, PLAC8, FAM8A1, STKLD1, PEPD, PREX1, ZBED3-AS1, RFX5, CITED4, ZNF540, SPTAN1, USP4, ALAD, RPL6, HUWE1, PLCL2, LCOR, QARS, ATXN10, OSBPL11, ZNF93,
PTK2B, INIP, CCNG1, NFKB1, SNRPA, EPN1, TRO, ERP29, SECISBP2, CUL9, ELMOD2, SMARCA2, MCM7, DIS3L, PLXND1, BRPF1, TTLL1, VAMP8, NOP53, ZNF18, DOCK8, STAG2, RMI1, HMGB1, FAHD2A,
LAIR1, HEMGN, ADD1, RANBP17, UBA7, NONO, ABHD17A, IDH2, XPNPEP1, BARD1, GPAA1, GNB1, MED14, ARIH2OS, ZNF689, ARL6IP5, KDM2B, PDE3B, CTNND1, PCMTD2, PIK3C3, UHRF1, CRISPLD1, BLOC1S6, PLSCR3,
PTTG1IP, HCLS1, GORAB, TMEM18, CAPNS1, SH3BGRL, ATP9B, UBE2Q2, KIZ, HP1BP3, CHST12, CMTR1, LINC00674, RBL2, RPL14, ARPC5, KDSR, PTGER4, SOAT1, STMN1, EEF1G, ZHX2, SCAMP2, CES2, RPL3,
PAN3, GALNS, NUCB2, CTBP1, ZBTB35, UBL7-DT, KAAG1, SLA, LOC100507642, STRADA, QKI, IMPACT, DERA, NUDT3, PADI2, CPXM1, FAM107B, EVL, PPP1R21, ALDH1A1, LOC645513, IMPDH2, PRKCSH, CBX1, LYRM9,
EIF3L, FGGY, LZTS2, NCALD, PIN4, SMDT1, IDH3G, C2, SMARCC1, INSR, TCAF1, GGNBP2, PTPMT1, PSME3IP1, PHLPP1, TASL, SIK3, KIF15, CNOT2, DAPP1, BMP3, ZNF189, SERPINB1, WASHC4, MEOX2,
IRAG2, TIGD3, GHDC, ZNF43, WDR81, ANPEP, GAPT, ABHD18, RNF141, GRN, SPON1, TSPAN31, IFI16, ZNF440, MTCL2, DHX40, PSIP1, TINF2, MYO9B, TOP2B, ZIK1, STT3B, ACTR1B, ATP2B4, TMEM123,
ZBTB3, DCK, SDK2, KIAA1143, XYLT1, RPL9, GANAB, PTPN6, POLD3, ZNF766, CTSZ, ABRACL, VAV1, CIITA, KIAA0930, ADGRE5, ZNF45, IREB2, RPL23A, FAM99B, TMEM44, KLF7, PPP1CB, CZIB, SLC46A3

Set: FGFR1_mutant_26_GDS4046
Study: GDS4046
Link: http://www.ncbi.nlm.nih.gov/geo/query/acc.cgi?acc=GDS4046
